Cell-essential genes from a targeted transcription factor screen in MIA PaCa-2
Homo sapiens, BioGRID ORCS

this is not a genome-wide screen; the authors screened a targeted transcription factor domain library in AML versus non-AML cells

Cells: MIA PaCa-2 (Cancer Cell Line)
Setup: Timecourse, 12 Doublings
Phenotype: cell proliferation
Library: CRISPRn Targeted Transcription Factor Domain Library (Vakoc, 2018) (CRISPRn, knockout, Cas9)
Format: Pool, negative selection
Genes scored: 1427
Analysis: Log2 Fold Change (L2FC)
Hit criterion: Score.1 (CRISPR Score (CS)) < -1.5
Study: Tarumoto Y (2018), PMID 29526696

Hits (56):
- MYC (MYC proto-oncogene, bHLH transcription factor): CRISPR Score (CS) -8.59
- TTF1 (transcription termination factor 1): CRISPR Score (CS) -8.19
- CEBPZ (CCAAT enhancer binding protein zeta): CRISPR Score (CS) -8.08
- ATF4 (activating transcription factor 4): CRISPR Score (CS) -7.06
- NFYA (nuclear transcription factor Y subunit alpha): CRISPR Score (CS) -6.56
- THAP1 (THAP domain containing 1): CRISPR Score (CS) -6.28
- HINFP (histone H4 transcription factor): CRISPR Score (CS) -6.27
- SNAPC4 (small nuclear RNA activating complex polypeptide 4): CRISPR Score (CS) -5.99
- TERF2 (telomeric repeat binding factor 2): CRISPR Score (CS) -5.94
- MAX (MYC associated transcriptional regulator X): CRISPR Score (CS) -5.93
- ZPR1 (ZPR1 zinc finger): CRISPR Score (CS) -5.62
- NRF1 (nuclear respiratory factor 1): CRISPR Score (CS) -5.61
- SRF (serum response factor): CRISPR Score (CS) -5.46
- ZNF143 (zinc finger protein 143): CRISPR Score (CS) -5.18
- ZNF207 (zinc finger protein 207): CRISPR Score (CS) -5.17
- CDC5L (cell division cycle 5 like): CRISPR Score (CS) -5.17
- GABPA (GA binding protein transcription factor subunit alpha): CRISPR Score (CS) -4.81
- YY1 (YY1 transcription factor): CRISPR Score (CS) -4.64
- ZBTB17 (zinc finger and BTB domain containing 17): CRISPR Score (CS) -4.49
- GTF3A (general transcription factor IIIA): CRISPR Score (CS) -4.24
- MTF1 (metal regulatory transcription factor 1): CRISPR Score (CS) -4.23
- ZZZ3 (zinc finger ZZ-type containing 3): CRISPR Score (CS) -3.76
- CTCF (CCCTC-binding factor): CRISPR Score (CS) -3.75
- NFYC (nuclear transcription factor Y subunit gamma): CRISPR Score (CS) -3.66
- YBX1 (Y-box binding protein 1): CRISPR Score (CS) -3.3
- UBTF (upstream binding transcription factor): CRISPR Score (CS) -3.28
- ZFX (zinc finger protein X-linked): CRISPR Score (CS) -3.23
- HSF1 (heat shock transcription factor 1): CRISPR Score (CS) -3.22
- ZFP36L1 (ZFP36 like 1 zinc finger CCCH-type): CRISPR Score (CS) -3.14
- MBD3 (methyl-CpG binding domain protein 3): CRISPR Score (CS) -3.01
- KLF16 (KLF transcription factor 16): CRISPR Score (CS) -2.97
- ZBTB7A (zinc finger and BTB domain containing 7A): CRISPR Score (CS) -2.88
- ZBTB11 (zinc finger and BTB domain containing 11): CRISPR Score (CS) -2.63
- POU1F1 (POU class 1 homeobox 1): CRISPR Score (CS) -2.59
- ZNF335 (zinc finger protein 335): CRISPR Score (CS) -2.57
- NFYB (nuclear transcription factor Y subunit beta): CRISPR Score (CS) -2.57
- FOXD4L6 (forkhead box D4 like 6): CRISPR Score (CS) -2.48
- FOXD4L1 (forkhead box D4 like 1): CRISPR Score (CS) -2.48
- SPIC (Spi-C transcription factor): CRISPR Score (CS) -2.29
- POU2F1 (POU class 2 homeobox 1): CRISPR Score (CS) -2.28
- JUN (Jun proto-oncogene, AP-1 transcription factor subunit): CRISPR Score (CS) -2.24
- ZNF407 (zinc finger protein 407): CRISPR Score (CS) -2.24
- PIAS4 (protein inhibitor of activated STAT 4): CRISPR Score (CS) -2.13
- TFAP2A (transcription factor AP-2 alpha): CRISPR Score (CS) -2.04
- TERF1 (telomeric repeat binding factor 1): CRISPR Score (CS) -1.98
- IRX6 (iroquois homeobox 6): CRISPR Score (CS) -1.96
- E4F1 (E4F transcription factor 1): CRISPR Score (CS) -1.79
- TGIF1 (TGFB induced factor homeobox 1): CRISPR Score (CS) -1.77
- ZNF236 (zinc finger protein 236): CRISPR Score (CS) -1.75
- TFAM (transcription factor A, mitochondrial): CRISPR Score (CS) -1.72
- NCOR2 (nuclear receptor corepressor 2): CRISPR Score (CS) -1.69
- ARID2 (AT-rich interaction domain 2): CRISPR Score (CS) -1.67
- DLX3 (distal-less homeobox 3): CRISPR Score (CS) -1.63
- RUNX1 (RUNX family transcription factor 1): CRISPR Score (CS) -1.62
- THAP12 (THAP domain containing 12): CRISPR Score (CS) -1.61
- ZNF777 (zinc finger protein 777): CRISPR Score (CS) -1.5
